Organism: Homo sapiens
Source: Enrichr library LINCS L1000 Chem Pert
Set type: genes differentially expressed after treatment with a drug or compound
Resource: https://clue.io/

Up-regulated or higher (108):
- ABCC6 (ATP binding cassette subfamily C member 6)
- NBR1 (NBR1 autophagy cargo receptor)
- NCR3 (natural cytotoxicity triggering receptor 3)
- CLIC4 (CLIC family member 4)
- ETF1 (eukaryotic translation termination factor 1)
- SLC22A5 (solute carrier family 22 member 5)
- ECD (ecdysoneless cell cycle regulator)
- SLC38A6 (solute carrier family 38 member 6)
- IKZF1 (IKAROS family zinc finger 1)
- MYBL2 (MYB proto-oncogene like 2)
- TCP10L3 (t-complex 10 like 3 (pseudogene))
- SPINK2 (serine peptidase inhibitor Kazal type 2)
- UTP25 (UTP25 small subunit processome component)
- ARHGAP32 (Rho GTPase activating protein 32)
- EIF5A (eukaryotic translation initiation factor 5A)
- SQLE (squalene epoxidase)
- SIKE1 (suppressor of IKBKE 1)
- DNAJC6 (DnaJ heat shock protein family (Hsp40) member C6)
- AOX1 (aldehyde oxidase 1)
- ICOS (inducible T cell costimulator)
- EIF3A (eukaryotic translation initiation factor 3 subunit A)
- PLXNB1 (plexin B1)
- CEBPD (CCAAT enhancer binding protein delta)
- POLR2E (RNA polymerase II, I and III subunit E)
- SLCO2B1 (solute carrier organic anion transporter family member 2B1)
- TNFRSF11B (TNF receptor superfamily member 11b)
- SERPINB3 (serpin family B member 3)
- CEP135 (centrosomal protein 135)
- NUDT9 (nudix hydrolase 9)
- SLC30A10 (solute carrier family 30 member 10)
- SPPL2B (signal peptide peptidase like 2B)
- SLC22A1 (solute carrier family 22 member 1)
- ARHGAP26 (Rho GTPase activating protein 26)
- CHGA (chromogranin A)
- PLVAP (plasmalemma vesicle associated protein)
- CCKAR (cholecystokinin A receptor)
- RASL10A (RAS like family 10 member A)
- LMO4 (LIM domain only 4)
- EIF3K (eukaryotic translation initiation factor 3 subunit K)
- MLNR (motilin receptor)
- FBLN2 (fibulin 2)
- RFPL2 (ret finger protein like 2)
- PCDH1 (protocadherin 1)
- PTMA (prothymosin alpha)
- CDKN1C (cyclin dependent kinase inhibitor 1C)
- SOD2 (superoxide dismutase 2)
- PLXDC1 (plexin domain containing 1)
- SSTR3 (somatostatin receptor 3)
- AGFG2 (ArfGAP with FG repeats 2)
- POP5 (POP5 ribonuclease P/MRP subunit)
- RBMS1 (RNA binding motif single stranded interacting protein 1)
- PLXNA1 (plexin A1)
- CDC14A (cell division cycle 14A)
- RPL18 (ribosomal protein L18)
- RIMS2 (regulating synaptic membrane exocytosis 2)
- MAP2K2 (mitogen-activated protein kinase kinase 2)
- NQO2 (N-ribosyldihydronicotinamide:quinone dehydrogenase 2)
- ARHGAP28 (Rho GTPase activating protein 28)
- SLC35E2A (solute carrier family 35 member E2A (pseudogene))
- RFX1 (regulatory factor X1)
- CLTB (clathrin light chain B)
- KLHL27 (kelch like family member 27)
- RNASEH2A (ribonuclease H2 subunit A)
- RTN3 (reticulon 3)
- TDRD3 (tudor domain containing 3)
- TANC2 (tetratricopeptide repeat, ankyrin repeat and coiled-coil containing 2)
- L1CAM (L1 cell adhesion molecule)
- TCF12 (transcription factor 12)
- IL22RA1 (interleukin 22 receptor subunit alpha 1)
- CLEC16A (C-type lectin domain containing 16A)
- LDB3 (LIM domain binding 3)
- PODXL (podocalyxin like)
- NRP2 (neuropilin 2)
- INHBE (inhibin subunit beta E)
- MVB12B (multivesicular body subunit 12B)
- SNU13 (small nuclear ribonucleoprotein 13)
- IFI44L (interferon induced protein 44 like)
- MBNL1 (muscleblind like splicing regulator 1)
- ATP2A3 (ATPase sarcoplasmic/endoplasmic reticulum Ca2+ transporting 3)
- AAGAB (alpha and gamma adaptin binding protein)
- ERC2 (ELKS/RAB6-interacting/CAST family member 2)
- SRC (SRC proto-oncogene, non-receptor tyrosine kinase)
- ELK4 (ETS transcription factor ELK4)
- PRNP (prion protein (Kanno blood group))
- ATP6V0E1 (ATPase H+ transporting V0 subunit e1)
- WSB1 (WD repeat and SOCS box containing 1)
- SNX11 (sorting nexin 11)
- PDE4DIP (phosphodiesterase 4D interacting protein)
- SLC3A2 (solute carrier family 3 member 2)
- LILRA2 (leukocyte immunoglobulin like receptor A2)
- SRPK3 (SRSF protein kinase 3)
- NUBP2 (NUBP iron-sulfur cluster assembly factor 2, cytosolic)
- GSAP (gamma-secretase activating protein)
- POLR3F (RNA polymerase III subunit F)
- DCTN1 (dynactin subunit 1)
- CLEC7A (C-type lectin domain containing 7A)
- SRGN (serglycin)
- SLC29A1 (solute carrier family 29 member 1 (Augustine blood group))
- ATG3 (autophagy related 3)
- FOXF1 (forkhead box F1)
- NOL3 (nucleolar protein 3)
- PLSCR2 (phospholipid scramblase 2)
- CCDC144A (coiled-coil domain containing 144A)
- ARHGAP33 (Rho GTPase activating protein 33)
- RPAIN (RPA interacting protein)
- RERE (arginine-glutamic acid dipeptide repeats)
- ESR1 (estrogen receptor 1)
- PPP1R15A (protein phosphatase 1 regulatory subunit 15A)

Down-regulated or lower (103):
- CST5 (cystatin D)
- CDC14A (cell division cycle 14A)
- HMBS (hydroxymethylbilane synthase)
- EPX (eosinophil peroxidase)
- RAI14 (retinoic acid induced 14)
- TXNL4B (thioredoxin like 4B)
- ADI1 (acireductone dioxygenase 1)
- CACNA1I (calcium voltage-gated channel subunit alpha1 I)
- LINC01558 (long intergenic non-protein coding RNA 1558)
- ADCY2 (adenylate cyclase 2)
- KCND2 (potassium voltage-gated channel subfamily D member 2)
- ZNF83 (zinc finger protein 83)
- DDX54 (DEAD-box helicase 54)
- EXOC7 (exocyst complex component 7)
- AKT1 (AKT serine/threonine kinase 1)
- IL6ST (interleukin 6 cytokine family signal transducer)
- SINHCAF (SIN3-HDAC complex associated factor)
- TRAPPC13 (trafficking protein particle complex subunit 13)
- FOLH1 (folate hydrolase 1)
- CALM3 (calmodulin 3)
- ZMIZ1 (zinc finger MIZ-type containing 1)
- EXOC3 (exocyst complex component 3)
- ACAA2 (acetyl-CoA acyltransferase 2)
- STAT5B (signal transducer and activator of transcription 5B)
- KIFBP (kinesin family binding protein)
- ARHGAP25 (Rho GTPase activating protein 25)
- PSME2 (proteasome activator subunit 2)
- CDKN2A (cyclin dependent kinase inhibitor 2A)
- SLC25A16 (solute carrier family 25 member 16)
- FAM182B (family with sequence similarity 182 member B)
- CRYGA (crystallin gamma A)
- LINC00652 (long independently transcribed non-coding RNA 652)
- AJAP1 (adherens junctions associated protein 1)
- CCL22 (C-C motif chemokine ligand 22)
- CRYBB1 (crystallin beta B1)
- CYLD (CYLD lysine 63 deubiquitinase)
- PGAP4 (post-GPI attachment to proteins GalNAc transferase 4)
- CRYGC (crystallin gamma C)
- LARP1 (La ribonucleoprotein 1, translational regulator)
- CSPG5 (chondroitin sulfate proteoglycan 5)
- FAM222B (family with sequence similarity 222 member B)
- ATP6V1D (ATPase H+ transporting V1 subunit D)
- ECPAS (Ecm29 proteasome adaptor and scaffold)
- CENPN (centromere protein N)
- YME1L1 (YME1 like 1 ATPase)
- BSPRY (B-box and SPRY domain containing)
- HGFAC (HGF activator)
- C6orf47 (chromosome 6 open reading frame 47)
- ARF5 (ARF GTPase 5)
- GAPDH (glyceraldehyde-3-phosphate dehydrogenase)
- BTBD7 (BTB domain containing 7)
- EVX1 (even-skipped homeobox 1)
- EML3 (EMAP like 3)
- HAGH (hydroxyacylglutathione hydrolase)
- DENND4C (DENN domain containing 4C)
- CASP3 (caspase 3)
- IKBKE (inhibitor of nuclear factor kappa B kinase subunit epsilon)
- GNB5 (G protein subunit beta 5)
- NAXD (NAD(P)HX dehydratase)
- EIF2B2 (eukaryotic translation initiation factor 2B subunit beta)
- ERP44 (endoplasmic reticulum protein 44)
- CNTLN (centlein)
- OR10J1 (olfactory receptor family 10 subfamily J member 1)
- CSGALNACT2 (chondroitin sulfate N-acetylgalactosaminyltransferase 2)
- SCAND1 (SCAN domain containing 1)
- ZNF821 (zinc finger protein 821)
- ACAP1 (ArfGAP with coiled-coil, ankyrin repeat and PH domains 1)
- DLGAP1 (DLG associated protein 1)
- GABRG2 (gamma-aminobutyric acid type A receptor subunit gamma2)
- SATB1 (SATB homeobox 1)
- CORO1A (coronin 1A)
- ACAN (aggrecan)
- ANKRD36BP2 (ankyrin repeat domain 36B pseudogene 2)
- CCT3 (chaperonin containing TCP1 subunit 3)
- CPLANE1 (ciliogenesis and planar polarity effector complex subunit 1)
- RSRP1 (arginine and serine rich protein 1)
- ALDH7A1 (aldehyde dehydrogenase 7 family member A1)
- NTRK2 (neurotrophic receptor tyrosine kinase 2)
- DNAH17 (dynein axonemal heavy chain 17)
- DDX3Y (DEAD-box helicase 3 Y-linked)
- CNOT4 (CCR4-NOT transcription complex subunit 4)
- ASPH (aspartate beta-hydroxylase)
- CHKA (choline kinase alpha)
- CDKN2D (cyclin dependent kinase inhibitor 2D)
- CNGB3 (cyclic nucleotide gated channel subunit beta 3)
- HNF4A (hepatocyte nuclear factor 4 alpha)
- DOCK2 (dedicator of cytokinesis 2)
- BLCAP (BLCAP apoptosis inducing factor)
- TRAPPC14 (trafficking protein particle complex subunit 14)
- CASP7 (caspase 7)
- DPT (dermatopontin)
- DHRS2 (dehydrogenase/reductase 2)
- FKBP14 (FKBP prolyl isomerase 14)
- TPD52L2 (TPD52 like 2)
- ATP6V0A2 (ATPase H+ transporting V0 subunit a2)
- KIAA0319L (KIAA0319 like)
- CCHCR1 (coiled-coil alpha-helical rod protein 1)
- PGRMC1 (progesterone receptor membrane component 1)
- CALCRL (calcitonin receptor like receptor)
- HHEX (hematopoietically expressed homeobox)
- COPZ1 (coat protein complex I subunit zeta 1)
- MAPKAPK5 (MAPK activated protein kinase 5)
- EIF5A2 (eukaryotic translation initiation factor 5A2)

Set: CPC015 NPC 24H-amlodipine besylate-10.0
